Gene list: Amsacrine_HepG2/C3A
Species: Homo sapiens
Database: Harmonizome dataset Tahoe Therapeutics Tahoe 100M Perturbation Atlas
Description: Amsacrine perturbation in HepG2/C3A cell line (Tahoe Therapeutics)
Set type: drug perturbation
Association: gene-drug perturbation associations by differential expression of gene following drug perturbation
Measurement: gene expression by RNA-seq

Increased expression (100):
C3, FN1, IGF2, SERPINE1, SVIL, EEF2, DSPP, SPTBN1, MDM2, SERPINA1, PTCHD4, FOXP1, FBF1, BCL2L1, VEGFA, FAM107B, PLEC, ITGA2, LOC112694756, MKLN1, ACSL3, PEG3, GAREM1, NRIP1, SERPINA3,
TBC1D8, CRIM1, MBNL2, MAN1A1, ERN1, AHSG, NEDD4L, A2M, FLNA, HSP90AA1, ABTB2, OSBPL10, MYH9, SFTPA2, AFF1, HIVEP2, STAU1, ACSL5, SEPTIN9, RSRP1, ABTB3, EEF1A1, TNFRSF21, SOD2, EPS8,
HP1BP3, PTPRM, LYZ, IGFBP1, RICTOR, PSME4, SHB, SAMD4A, HSPD1, ASAP1, FAT1, STC2, INTS6, QKI, EPAS1, PABPC1, ANKRD11, EPB41L2, P4HB, SRGAP1, NEDD9, BIRC6, NFAT5, ITPR3, SRRM2,
TLE4, KMT2E, SMAD3, MACF1, SESTD1, TCF7L2, ASXL2, SH3PXD2A, DHFR, PDLIM5, ENPP1, KIF1B, ZBTB38, ABHD5, WWTR1, APOB, TRPC4AP, MARF1, PTPRN2, NR3C1, TRIM24, SYNJ2, AKAP12, CADM1, JAK1

Decreased expression (100):
GPC6, MT2A, ENO1, TMSB10, TPT1, GAPDH, MAML2, RPS27A, VCL, TIMP1, STAT1, LRMDA, ASPH, RPL23, HSPA5, UBC, RPS24, ZBTB20, FNDC3B, RPS12, RPL37A, EXT1, LRRTM4, NAP1L1, PLOD2,
RNF213, RPLP1, RIGI, RPS8, RPS19, RPL26, APOA2, SLC38A2, NPAS2, RPS21, ZMYND8, HNRNPH1, SOX5, ATP10A, MX2, RPL9, EIF2AK2, RUNX1, LPP, IFI6, FRMD5, ISG15, NDRG1, RPS29, RPL36A,
ITGAV, RPS3, DOCK4, RPL34, CTNNB1, IFITM1, DTNA, PTMA, RPLP2, ITGA1, RPL31, RPS6, GBE1, RACK1, MYL12A, ELL2, ACTG1, HMGA1, HSP90B1, PLXDC2, TM4SF1, ENAH, SLC41A2, RPS25, ITGB1,
RPL11, RPL38, RPL12, RPL37, RPL35A, RPL36, CSNK1A1, EIF4A1, RPS13, RBM39, GPAM, LDHA, RPL35, KDM7A, PRELID2, RPS27, ERGIC1, TGFBI, RPL30, RNASET2, PARP14, BNIP3L, CTNND1, ETFB, MYL6
